Organism: Homo sapiens
Source: Harmonizome dataset NIBR DRUG-seq U2OS MoA Box Gene Expression Profiles
Set type: drug perturbation
Association: gene-drug perturbation associations by differential expression of gene following drug perturbation
Measurement: gene expression by RNA-seq

Increased expression (25):
CDC20 PPDPF SSR4 NDUFA11 RHOG UBC LSM7 DPM3 UQCR11 C19orf33 B9D1 PSMB3 TMEM258 NDUFB11 COX8A NAA38 ATP2B3 S100A6 GADD45GIP1 NOP10 ELOB ROMO1 SF3B6 RPL18A POLR2F

Decreased expression (118):
- TMEM127 (transmembrane protein 127)
- EPB41L2 (erythrocyte membrane protein band 4.1 like 2)
- YBX3 (Y-box binding protein 3)
- ANAPC7 (anaphase promoting complex subunit 7)
- NFKB1 (nuclear factor kappa B subunit 1)
- YIPF5 (Yip1 domain family member 5)
- ARHGAP35 (Rho GTPase activating protein 35)
- RBM17 (RNA binding motif protein 17)
- VPS11 (VPS11 core subunit of CORVET and HOPS complexes)
- MYD88 (MYD88 innate immune signal transduction adaptor)
- ANXA5 (annexin A5)
- THYN1 (thymocyte nuclear protein 1)
- SLC10A3 (solute carrier family 10 member 3)
- MAGEB2 (MAGE family member B2)
- RBM4B (RNA binding motif protein 4B)
- ZFAND6 (zinc finger AN1-type containing 6)
- TMEM255B (transmembrane protein 255B)
- TM2D2 (TM2 domain containing 2)
- DOK4 (docking protein 4)
- RAB35 (RAB35, member RAS oncogene family)
- HNRNPAB (heterogeneous nuclear ribonucleoprotein A/B)
- PGAM4 (phosphoglycerate mutase family member 4)
- SLC25A25 (solute carrier family 25 member 25)
- NBR1 (NBR1 autophagy cargo receptor)
- MRPL45 (mitochondrial ribosomal protein L45)
- PANK4 (pantothenate kinase 4 (inactive))
- WDR6 (WD repeat domain 6)
- WNT5B (Wnt family member 5B)
- KIF9 (kinesin family member 9)
- TUBB6 (tubulin beta 6 class V)
- DHRS2 (dehydrogenase/reductase 2)
- TSPYL2 (TSPY like 2)
- PXMP4 (peroxisomal membrane protein 4)
- NDN (necdin, MAGE family member)
- USP21 (ubiquitin specific peptidase 21)
- ORC5 (origin recognition complex subunit 5)
- RPUSD2 (RNA pseudouridine synthase domain containing 2)
- NUP88 (nucleoporin 88)
- PITPNB (phosphatidylinositol transfer protein beta)
- ALDH6A1 (aldehyde dehydrogenase 6 family member A1)
- EIF3I (eukaryotic translation initiation factor 3 subunit I)
- SUMO4 (small ubiquitin like modifier 4)
- LDLRAD4 (low density lipoprotein receptor class A domain containing 4)
- SPARC (secreted protein acidic and cysteine rich)
- SIPA1 (signal-induced proliferation-associated 1)
- MAF (MAF bZIP transcription factor)
- RBBP4 (RB binding protein 4, chromatin remodeling factor)
- NFKBIL1 (NFKB inhibitor like 1)
- IPO7 (importin 7)
- GM2A (ganglioside GM2 activator)
- PYCR2 (pyrroline-5-carboxylate reductase 2)
- NSMCE3 (NSE3 component of SMC5/6 complex)
- EFCAB14 (EF-hand calcium binding domain 14)
- GNAS (GNAS complex locus)
- EPC1 (enhancer of polycomb 1)
- IFT57 (intraflagellar transport 57)
- RCHY1 (ring finger and CHY zinc finger domain containing 1)
- EIF2AK2 (eukaryotic translation initiation factor 2 alpha kinase 2)
- SCAF4 (SR-related CTD associated factor 4)
- GPKOW (G-patch domain and KOW motifs)
- ATP5F1B (ATP synthase F1 subunit beta)
- SRPRA (SRP receptor subunit alpha)
- TPD52 (tumor protein D52)
- MGMT (O-6-methylguanine-DNA methyltransferase)
- SFPQ (splicing factor proline and glutamine rich)
- DNAJC5 (DnaJ heat shock protein family (Hsp40) member C5)
- UBE2Z (ubiquitin conjugating enzyme E2 Z)
- ECD (ecdysoneless cell cycle regulator)
- CDK14 (cyclin dependent kinase 14)
- ERH (ERH mRNA splicing and mitosis factor)
- MYH10 (myosin heavy chain 10)
- C14orf132 (chromosome 14 open reading frame 132)
- LRRC57 (leucine rich repeat containing 57)
- MAGEA4 (MAGE family member A4)
- NEFL (neurofilament light chain)
- SYNCRIP (synaptotagmin binding cytoplasmic RNA interacting protein)
- PGK1 (phosphoglycerate kinase 1)
- POTEF (POTE ankyrin domain family member F)
- HDAC7 (histone deacetylase 7)
- ZSCAN32 (zinc finger and SCAN domain containing 32)
- SNAP29 (synaptosome associated protein 29)
- PEX13 (peroxisomal biogenesis factor 13)
- ZDHHC7 (zDHHC palmitoyltransferase 7)
- ZDHHC2 (zDHHC palmitoyltransferase 2)
- LRP12 (LDL receptor related protein 12)
- RYBP (RING1 and YY1 binding protein)
- CAMSAP1 (calmodulin regulated spectrin associated protein 1)
- TPM3 (tropomyosin 3)
- HNRNPA2B1 (heterogeneous nuclear ribonucleoprotein A2/B1)
- HIF1AN (hypoxia inducible factor 1 subunit alpha inhibitor)
- METAP2 (methionyl aminopeptidase 2)
- NPRL2 (NPR2 like, GATOR1 complex subunit)
- NCOA4 (nuclear receptor coactivator 4)
- ATP6V0C (ATPase H+ transporting V0 subunit c)
- NUP98 (nucleoporin 98 and 96 precursor)
- TNK2 (tyrosine kinase non receptor 2)
- MITD1 (microtubule interacting and trafficking domain containing 1)
- CDA (cytidine deaminase)
- MYO6 (myosin VI)
- CCDC50 (coiled-coil domain containing 50)
- PRAME (PRAME nuclear receptor transcriptional regulator)
- EARS2 (glutamyl-tRNA synthetase 2, mitochondrial)
- AXIN2 (axin 2)
- ELAVL1 (ELAV like RNA binding protein 1)
- DDX17 (DEAD-box helicase 17)
- CORT (cortistatin)
- DAZAP2 (DAZ associated protein 2)
- KRABD4 (KRAB domain containing 4)
- ZNF146 (zinc finger protein 146)
- TBC1D2B (TBC1 domain family member 2B)
- BNIP2 (BCL2 interacting protein 2)
- ERI1 (exoribonuclease 1)
- FEN1 (flap structure-specific endonuclease 1)
- MDM4 (MDM4 regulator of p53)
- PKN1 (protein kinase N1)
- DHRS4 (dehydrogenase/reductase 4)
- RINT1 (RAD50 interactor 1)
- PRR3 (proline rich 3)

Gene list: AE-61-UO01_1uM
Dose=1uM, BOC-piperidinyl glycine derivative, 9, MMP-13 (Collagenase 3) Inhibitors targeting MMP13 (Novartis, 44143582)
Link: https://pubchem.ncbi.nlm.nih.gov/compound/44143582
